Gene list: allantoin-5052
Species: Homo sapiens
Database: Harmonizome dataset CMAP Signatures of Differentially Expressed Genes for Small Molecules
Set type: small molecule perturbation
Association: gene-small molecule associations by differential expression of gene following small molecule perturbation
Measurement: gene expression by microarray

Increased expression (99):
ACAN, ADD2, AKAP8L, ARHGAP22, ASIC1, ATAT1, ATP9A, CCNO, CD101, CD22, CDX1, CFLAR, CHD3, CNKSR2, COPG2IT1, COQ7, CRYBG2, DAGLA, DGCR8, DLC1, EED, EFEMP2, EFNB1, EGFR, ELAC2,
ELAVL3, ELL2, FAM131B, FAM174B, FBXO41, FOSB, GEMIN7, GIMAP6, GIT1, GJA8, GNAO1, GNB3, GNG7, GRB7, HAP1, HTR1F, ICOSLG, IL17RB, IL36G, JAK3, KCTD17, KLHL35, LRCH1, LZTS1, MASP2,
MINK1, MIP, MST1, MYO1B, NFKB2, NOP16, NR2E3, NTS, ONECUT2, OPRK1, OR3A3, PAGE1, PDGFA, PFKFB2, PHF7, PHLDB1, POM121, PPARD, PPIL2, PRDM1, PRIM2, PRX, PTN, PTPRH, PYHIN1,
RGS10, RIMS3, RMND5A, RPL13, RUNX1, SCAPER, SCLY, SETD1A, SLC5A2, SLC9A8, SMO, SPTB, STC1, TEF, TET3, TTLL5, USP46, WHRN, WNK1, ZFHX2, ZMIZ2, ZNF236, ZNF609, ZNF710

Decreased expression (99):
ABI3BP, ACYP1, ADGRF1, AKR1B10, ANAPC10, ANKFY1, ANXA10, APOL6, ATG16L1, BAG4, CAPN5, CBL, CBX4, CCDC106, CD82, CFD, CHRNB1, CLIC3, CXCL2, CYP39A1, DCLRE1A, DDX6, DDX60, DEF6, DENND4A,
DENND5B, DNAJC28, DUSP8, EML4, ETS1, EXOC5, FKBP5, FRS3, GABARAPL1, GALNT14, GALT, GJC1, GNA13, GREM1, GTF2F2, GTF2I, H3C1, H4C3, HAUS6, HOXA4, HOXC8, HP1BP3, IFT81, IPO8, KCNJ2,
LATS1, LMAN1, LMO7, LOC100127972, LOC100286895, LOC730101, LRRC37A4P, LYRM2, MBL1P, MBTPS2, METTL16, MT1M, NAA50, NBEAL2, NCKAP1, OCLN, OR2F1, OR7E156P, OSBP2, PACS1, PARP3, PDE6C, PLCD1, PLEKHA6, PRKCE,
PWAR5, QSER1, RASSF1, RPL23AP32, SLC14A1, SLC46A3, SLITRK5, SMA4, SOBP, SOD3, SPATA2L, TAF13, THAP1, TMEM254, TMEM53, TNFRSF12A, YJU2, ZFHX3, ZFP30, ZNF254, ZNF37BP, ZNF675, ZNF76, ZNF816
